Organism: Homo sapiens
Source: Enrichr library LINCS L1000 Chem Pert
Set type: genes differentially expressed after treatment with a drug or compound
Resource: https://clue.io/

Up-regulated or higher (75):
- ABAT (4-aminobutyrate aminotransferase)
- ABCC10 (ATP binding cassette subfamily C member 10)
- ABCC5 (ATP binding cassette subfamily C member 5)
- ACKR3 (atypical chemokine receptor 3)
- ADO (2-aminoethanethiol dioxygenase)
- AGT (angiotensinogen)
- ALDOC (aldolase, fructose-bisphosphate C)
- ASMTL (acetylserotonin O-methyltransferase like)
- BNIP3L (BCL2 interacting protein 3 like)
- BTG1 (BTG anti-proliferation factor 1)
- CCND2 (cyclin D2)
- CD24 (CD24 molecule)
- CDC25B (cell division cycle 25B)
- CDKN1C (cyclin dependent kinase inhibitor 1C)
- CELF2 (CUGBP Elav-like family member 2)
- CEMIP2 (cell migration inducing hyaluronidase 2)
- CKB (creatine kinase B)
- CLU (clusterin)
- CTSL (cathepsin L)
- CYP1B1 (cytochrome P450 family 1 subfamily B member 1)
- DAPK1 (death associated protein kinase 1)
- DDIT4 (DNA damage inducible transcript 4)
- DSTN (destrin, actin depolymerizing factor)
- EAF2 (ELL associated factor 2)
- ELOB (elongin B)
- EPB41L3 (erythrocyte membrane protein band 4.1 like 3)
- ERBB2 (erb-b2 receptor tyrosine kinase 2)
- EZR (ezrin)
- FAM117A (family with sequence similarity 117 member A)
- FLRT3 (fibronectin leucine rich transmembrane protein 3)
- FN1 (fibronectin 1)
- FOXF1 (forkhead box F1)
- FUCA1 (alpha-L-fucosidase 1)
- GATA3 (GATA binding protein 3)
- GLRX (glutaredoxin)
- GSN (gelsolin)
- GSTM3 (glutathione S-transferase mu 3)
- H1-2 (H1.2 linker histone, cluster member)
- H2AC6 (H2A clustered histone 6)
- H2BC12L (H2B clustered histone 12 like)
- H2BC21 (H2B clustered histone 21)
- H2BC4 (H2B clustered histone 4)
- H2BC5 (H2B clustered histone 5)
- HILPDA (hypoxia inducible lipid droplet associated)
- ID1 (inhibitor of DNA binding 1)
- IDH1 (isocitrate dehydrogenase (NADP(+)) 1)
- ISG15 (ISG15 ubiquitin like modifier)
- KIF5C (kinesin family member 5C)
- MAF (MAF bZIP transcription factor)
- MAPRE2 (microtubule associated protein RP/EB family member 2)
- MTSS1 (MTSS I-BAR domain containing 1)
- NBPF10 (NBPF member 10)
- NLRP2 (NLR family pyrin domain containing 2)
- NQO1 (NAD(P)H quinone dehydrogenase 1)
- OLFM4 (olfactomedin 4)
- PALLD (palladin, cytoskeletal associated protein)
- PAPSS1 (3'-phosphoadenosine 5'-phosphosulfate synthase 1)
- PIK3R3 (phosphoinositide-3-kinase regulatory subunit 3)
- PLIN2 (perilipin 2)
- PRKCZ (protein kinase C zeta)
- PTCH1 (patched 1)
- QPCT (glutaminyl-peptide cyclotransferase)
- RPL37A (ribosomal protein L37a)
- SAT1 (spermidine/spermine N1-acetyltransferase 1)
- SERPINI1 (serpin family I member 1)
- SNHG14 (small nucleolar RNA host gene 14)
- SPINT2 (serine peptidase inhibitor, Kunitz type 2)
- SQSTM1 (sequestosome 1)
- STAT1 (signal transducer and activator of transcription 1)
- STOM (stomatin)
- STXBP1 (syntaxin binding protein 1)
- TENT5A (terminal nucleotidyltransferase 5A)
- TXNIP (thioredoxin interacting protein)
- TXNRD1 (thioredoxin reductase 1)
- VCL (vinculin)

Down-regulated or lower (83):
- PCLAF (PCNA clamp associated factor)
- FLOT1 (flotillin 1)
- IFI16 (interferon gamma inducible protein 16)
- MAL (mal, T cell differentiation protein (MAL blood group))
- MAFF (MAF bZIP transcription factor F)
- SORBS3 (sorbin and SH3 domain containing 3)
- ATF1 (activating transcription factor 1)
- FHL2 (four and a half LIM domains 2)
- PYCR1 (pyrroline-5-carboxylate reductase 1)
- CFI (complement factor I)
- NREP (neuronal regeneration related protein)
- CP (ceruloplasmin)
- POLE2 (DNA polymerase epsilon 2, accessory subunit)
- SUMO3 (small ubiquitin like modifier 3)
- SPDEF (SAM pointed domain containing ETS transcription factor)
- TDO2 (tryptophan 2,3-dioxygenase)
- HLA-DQA1 (major histocompatibility complex, class II, DQ alpha 1)
- CCN1 (cellular communication network factor 1)
- SHCBP1 (SHC binding and spindle associated 1)
- BCL2 (BCL2 apoptosis regulator)
- XBP1 (X-box binding protein 1)
- RFC5 (replication factor C subunit 5)
- SERPINA1 (serpin family A member 1)
- SLC1A3 (solute carrier family 1 member 3)
- RPS21 (ribosomal protein S21)
- CCL20 (C-C motif chemokine ligand 20)
- CD58 (CD58 molecule)
- NMU (neuromedin U)
- TRAPPC3 (trafficking protein particle complex subunit 3)
- MCM10 (minichromosome maintenance 10 replication initiation factor)
- MSLN (mesothelin)
- SUV39H1 (SUV39H1 histone lysine methyltransferase)
- SCGB1D2 (secretoglobin family 1D member 2)
- GSTO1 (glutathione S-transferase omega 1)
- CDC45 (cell division cycle 45)
- PRKCH (protein kinase C eta)
- CHI3L1 (chitinase 3 like 1)
- IGL (immunoglobulin lambda locus)
- TPBG (trophoblast glycoprotein)
- PDLIM4 (PDZ and LIM domain 4)
- SNX10 (sorting nexin 10)
- ESR1 (estrogen receptor 1)
- HOXB7 (homeobox B7)
- TNC (tenascin C)
- RCAN1 (regulator of calcineurin 1)
- LOC100505650
- CANT1 (calcium activated nucleotidase 1)
- TM4SF1 (transmembrane 4 L six family member 1)
- TPSB2 (tryptase beta 2)
- BDH1 (3-hydroxybutyrate dehydrogenase 1)
- TPSAB1 (tryptase alpha/beta 1)
- PAICS (phosphoribosylaminoimidazole carboxylase and phosphoribosylaminoimidazolesuccinocarboxamide synthase)
- ICAM3 (intercellular adhesion molecule 3)
- PALMD (palmdelphin)
- PLK1 (polo like kinase 1)
- CRKL (CRK like proto-oncogene, adaptor protein)
- CNN3 (calponin 3)
- NME4 (NME/NM23 nucleoside diphosphate kinase 4)
- S100A2 (S100 calcium binding protein A2)
- SERPINF1 (serpin family F member 1)
- HLA-DQB1 (major histocompatibility complex, class II, DQ beta 1)
- TOP2A (DNA topoisomerase II alpha)
- SPON1 (spondin 1)
- TLCD3A (TLC domain containing 3A)
- B3GNT1
- NETO2 (neuropilin and tolloid like 2)
- COPS7A (COP9 signalosome subunit 7A)
- CD74 (CD74 molecule)
- ECT2 (epithelial cell transforming 2)
- APOBEC3B (apolipoprotein B mRNA editing enzyme catalytic subunit 3B)
- MED21 (mediator complex subunit 21)
- PRSS23 (serine protease 23)
- C1R (complement C1r)
- IER3 (immediate early response 3)
- SORBS2 (sorbin and SH3 domain containing 2)
- RPL31 (ribosomal protein L31)
- POLR2K (RNA polymerase II, I and III subunit K)
- GGH (gamma-glutamyl hydrolase)
- IFRD2 (interferon related developmental regulator 2)
- CHL1 (cell adhesion molecule L1 like)
- PDLIM1 (PDZ and LIM domain 1)
- CFB (complement factor B)
- PBK (PDZ binding kinase)

Gene list: LJP008 MCF7 24H-(+)-JQ1-3.33
